Organism: Mus musculus (genes given as human orthologs)
Source: ChEA3 benchmark signatures
Content: genes that go up after a single transcription factor is knocked out, knocked down or overexpressed (GEO study)

Genes (206):
NPC2, SMIM8, TMA7, MMD, NSMF, UBE2D1, GLRX5, STMN1, NDUFC2, RIDA, COPZ1, SERPINE2, GABARAP, PRDX1, NDUFB11, RPL23, TRAPPC2L, ATP5F1B, MRPS33, LSM4, CPE, RPL13A, YKT6, NHP2, RPS28,
BCAN, SNRPD2, CFL1, NCDN, RPL27A, JPT1, UBE3B, KCTD12, CNP, DYNLL2, ATP6V1D, H2BC4, RPL15, RPL26, SMDT1, HMGN1, NAP1L5, RPL28, FAM107A, MAGEE1, SRSF5, HACD3, ITFG1, RPS9, ARL2BP,
KDM2B, PRMT1, RPLP1, PPP2R2B, MT3, TALDO1, RNF7, YBX3, TUBB3, RPL5, ATP5F1E, RANBP1, UQCRB, TMSB4X, RPL35, SNAP47, PSAP, MYL12B, EIF5A, RPS27A, EMC2, RPL23A, RPL18A, EIF4A1, TRAPPC3,
ARPC3, SCAMP1, ATP6V1G2, TBCB, CPLX1, RPL32, GCSH, PLPP3, OLIG1, RPL38, ADSS2, TUBA4A, EEF1A2, CAMTA1, TUBA1B, FKBP1B, RNF5, PDIA3, STMN3, RPL10A, ID4, NNAT, TBCA, FGF13, CTXN1,
CADM4, PSMC3, CYTH2, OGA, PSMC2, SH3GL3, RPL7, PEG3, DNAJC7, H3-3B, UBA52, RPLP0, VCP, CCNI, GSTO1, TSPAN3, RPL7A, PPIA, SYNPR, EIF4G2, RPL4, LAPTM4A, NDFIP1, INPP5F, RPS19,
RPS10, NDUFS2, SELENOW, AMPH, SH3BGRL, EEF1A1, RPL36A, HIGD2A, SNN, EIF4A2, CYB5A, SBK1, MRFAP1, GNG10, RPL11, NDRG2, FAM171B, SNURF, TRAPPC2, SIRT2, ABHD4, HOPX, EID1, H2BC13, SRM,
TMSB10, SNHG11, COX5B, RPS23, NDUFA3, COX4I1, PEBP1, ARL6IP5, DBI, SNX17, NDUFC1, ALDOC, SHROOM2, COXFA4, MT2A, RPL37A, NPM1, RPL13, PIGP, UQCC2, NOP10, NFIX, NUDT2, MANF, OLIG2,
RAC1, CAMKK2, SELENOF, CST3, NREP, FUS, RPS15, RPLP2, CAT, NEFL, COX6C, ZBTB18, RPL14, RAC3, CSDE1, NEUROD6, GPR17, TUBB2B, CYC1, IDH1, RPS5, WDR6, CKB, ARHGAP33, PPP1CC,
UBE2S, NACA, SCARB2, PHPT1, RBM3, MFGE8

Experiment: MEF2D KD MOUSE GSE47150 CREEDSID GENE 956 UP
